Organism: Homo sapiens
Source: BioGRID ORCS
Library: GECKO v2 (CRISPRn, knockout, Cas9)
Format: Pool, negative selection
Genes scored: 17627
Analysis: CERES
Hit criterion: Score.2 (FDR) < 0.05
Study: Aguirre AJ (2016), PMID 27260156

Hits (1491):
BUD31, POLR2D, ATP6V0C, KPNB1, PSMB5, SMU1, NUTF2, TCP1, CDC23, RPS19, CCT4, UBE2I, RPL3, MYC, SF3B1, SNRPF, SNRPD1, RPL9, PSMB4, HNRNPU, AFG2A, CTDP1, SFPQ, PRPF19, POLR3A,
LONP1, CCNA2, RFC5, NOP16, GAPDH, RPLP0, PLK1, ISY1, PCNA, VPS28, PTPMT1, RAN, EIF3D, DARS1, RPL32, UBL5, NUP93, POLR2C, RPL34, POLR3H, RPL12, WDR82, DDX20, PES1, CIAO2B,
NOP58, SF1, EIF2B2, CLEC18C, HEATR1, PMPCA, SNRPC, RMP64, PSMB3, BRF1, CDC16, FBL, PRPF8, PPP4C, SPC24, LSM2, DHDDS, SF3B4, CRCP, NELFB, SART3, PSMA6, RNPS1, CCT8, SF3B5,
COPA, RPS20, POLE2, DUT, SPATA31A7, DHX15, MED30, SCD, PRPF38B, EIF3I, TRAPPC8, ANAPC4, RRM2, HAUS1, ISG20L2, LSM7, GEMIN5, RBM39, PFDN5, METTL1, TUBG1, AGAP6, SBNO1, POLR2L, RPL38,
IMP4, CPSF3, RPS15A, RPL23, MSTO1, TRAPPC1, CENPW, PSMA5, AFM, PSMB7, RPL18, SNRNP25, EIF2S1, MAD2L1, TRMT112, PSMB1, GMPPB, RFC3, RPL24, IPO13, VCP, ALDOA, YARS1, POLR3K, SEC61A1,
TUBGCP4, BARD1, PTPN23, IARS2, RPL8, POLR1H, GOLGA8N, NDOR1, CTAGE8, PSMD7, IARS1, DNM2, TOMM22, RPL6, HAUS3, NLE1, RAD9A, NAA25, NUS1, RPS11, TNFRSF13C, EIF6, WDR74, RPS18, CDC45,
TAF1B, ARIH1, NVL, MED8, TICRR, DDX41, LSM11, HARS1, SNW1, CENPL, BORA, SRSF10, INTS6, SMC2, HINFP, CDC20, RPL30, RPL37A, CHEK1, EFL1, RBX1, RUVBL1, ATP6V1B2, DTYMK, SRSF1,
TONSL, ATP2A2, PUF60, VPS25, WDR43, GBGT1, ERH, GTF3C4, SRSF11, EIF2B5, TUBB, DHX9, SNRPA1, TRMT5, RPS13, CPSF2, ELMO2, XAB2, CDCA8, MFAP1, RPL13A, WDR33, AK6, ELP6, POLR2K,
RRP9, PSMD14, DHX8, SRSF7, RAD21, HSPA8, USPL1, RPF2, ANAPC5, POLR2E, RPS28, UFD1, RSL24D1, MARS2, HSPE1-MOB4, UBE2M, RPS5, INTS8, PSMD1, PSMD12, NFYC, ENO1, POLR1E, GNB1L, SRSF2,
GINS1, PSTK, LARS2, NOP56, EXOSC10, PSMD8, GPN3, TPX2, NRF1, DDX21, NAA30, WDR59, SNU13, POLR3E, RPS10, CDIN1, DBR1, PFN1, PRPF3, ECT2, VARS1, BIRC5, NUP153, RPL11, LSM8,
RPP38, SKP1, ECD, EIF2B4, MRPS21, RBBP6, NCAPG, NFS1, URB1, TRIR, ASH2L, DDX49, EIF3B, RPA3, NAE1, RACK1, EMC6, PELO, KNL1, TAF8, PRPF6, CENPM, RFC4, PABPN1, RBM14,
FARSB, RAE1, SYMPK, CHMP7, SRSF3, RNMT, HNRNPK, IPO9, SRP9, PAK1IP1, HNRNPC, RPL4, AGAP5, RABGGTB, RPS27, KIF11, UBA5, TP53RK, GTF3C1, U2AF1, PABPC1, SSU72, GLE1, WDR12, CCT2,
POLR2I, NUDT21, WDR3, INTS9, RSL1D1, PKMYT1, ALG2, PDCD2, GFER, PTPN11, TSEN54, BCAS2, FGFR1, SUDS3, MAX, GINS3, E4F1, NOP10, ANAPC2, WDR70, GUK1, MCM6, PRIM1, RPP21, HOXC9,
CMPK1, SNAPC2, RPL7, CAD, RMP24, ATP6V0D1, PHAX, EIF1, PPP1CB, NUP85, TEDC2, RPL13, NSF, GPN2, GOSR2, RCC1, ARL2, HSCB, PGAM1, HYOU1, HJURP, RPL27, ZFP82, NPAT, OSGEP,
PFDN2, CDC27, IL1B, TUBA1B, POLR1C, SLC7A6OS, VMA12, POLD3, ACSL3, NEDD8, GAR1, NAA20, CWC22, SNUPN, TRAIP, RPS24, PRPF38A, KANSL2, GINS4, VMA22, ARMC7, PDRG1, POLR3B, NCBP1, CAPZB,
GNL2, POLR1B, SMC4, LARS1, KIF18A, FNTB, RPL19, SMC6, FARSA, GTPBP4, ERCC3, NIFK, NARS2, ATP6V1H, PWP2, TMA16, ST20-MTHFS, SS18L2, RPL7A, ACTL6A, UQCRC1, COPE, TUBGCP3, TUT1, KIF23,
PSMA3, YY1, SNRPD3, AASDHPPT, ELP5, BRAT1, WDR83, RBM25, RPP14, TBL3, NIP7, ELP3, ATP5PB, PCID2, CEP97, PCF11, MARCHF9, SF3A3, PPP2CA, PPP1R8, COPB2, SNRNP27, DAD1, IMP3, SRP54,
METTL14, RTF1, GRPEL1, SNRPG, MRPL18, EIF3J, NUP54, NPLOC4, WDR55, RANGAP1, MTOR, EIF3A, COA7, NOM1, SACM1L, CHAF1B, FDX2, ORC1, PDCD11, CEP85, KARS1, TXNL4A, PHB2, TUBE1, NMD3,
EXOSC6, ACTR3, SMC5, TTF1, TOP2A, UPF1, PPIL2, TOMM20, CCT6A, FXN, PA2G4, SRRT, CSTF3, RPS16, SMNDC1, NUP160, EXOSC8, DIMT1, RPL35A, ORC6, INCENP, NOP2, RUVBL2, EIF5, DDX27,
HSPA5, PRELID3B, RTCB, ACTR6, TSR1, FPGS, SPOUT1, USP39, TBCC, XRCC6, SMARCA5, PPP1R10, MRPL57, GTF2A2, RIOK1, PFDN6, EXOC7, MAD2L2, TINF2, ESPL1, RPL31, TIMM23, SNRNP35, CDC7, PHB1,
VRK1, RPS26, PCDHGA4, PRPF4, DCTN5, POP5, PPAN, RPL36, EXOSC2, SKA1, ACTR2, PSMB2, YKT6, RPTOR, MED4, KDSR, RPA1, TUBGCP6, HNRNPL, ARPC3, MIS18A, USP14, UTP18, TBC1D3F, WDR75,
DHX33, MED26, DDX42, NUF2, XRN1, EIF2B1, CIAO1, HAUS8, NSMCE3, SGO1, THAP11, SKA3, SPC25, WDHD1, PSMC4, XPO5, RAD51, PSMD4, TRAPPC3, COASY, SNAP23, ACO2, CHMP6, NUP133, OS9,
DDX10, UBA3, POP7, POLR1F, ADO, UBA52, DDX59, NOB1, MZT1, STX18, PCBP2, CHMP2A, TLCD3B, NAA50, SRM, SRRM2, SPDL1, RPL35, FRS2, NFYB, MDM2, MCM5, SMC3, DROSHA, MAK16,
DYNC1H1, SHQ1, AP2S1, CHORDC1, H2AZ1, U2AF2, GGPS1, GPHRA, ABT1, COG4, SRCAP, PSMA7, SNRPB, NOL6, NOC4L, DPAGT1, EIF4G1, NPIPA5, PRMT1, VMP1, TBP, RPL14, PGS1, KATNB1, TPI1,
PSMG4, RPL23A, SCAP, CDS2, KTI12, UTP25, LRR1, SEH1L, PRPF39, RBBP5, ELOA3BP, PSMD2, ANKRD52, RPL26, RRP36, AURKA, TUBB4B, MCM7, PSMC3, CDT1, RHOA, PSMD3, PAXIP1, TEDC1, PTMA,
CEBPZ, NDC80, PIGW, CTU2, RPL15, KIF2C, SUPT6H, NUCLEOLIN, SOD1, HSPA9, FUS, RBBP4, SARS1, PIP4K2C, PMPCB, CDK12, NOL8, CCDC59, NIPBL, RPA2, MED11, RARS2, PEDS1, PKN2, DMAP1,
DNM1L, NUP35, IDH3A, RPL29, RBM8A, RPS3, FERMT2, VPS72, GTF2H3, DHFR, WASF2, CENPE, SNRNP200, NEDD1, ATL2, BRD4, PPP1R15B, SON, PISD, HSPE1, NUBP1, LIN37, ELP1, BUB3, GFM1,
KANSL1, ARPC4, TSG101, SDAD1, MRPS24, ELOB, RNASEK, EEF2, EIF4E, PRPF40A, UBR4, VPS4A, METTL16, CNOT2, REV3L, POTEG, CTU1, MASTL, LTV1, GNL3, UBE2N, SETD1A, POLR2H, POLD2, SEM1,
MDN1, HNRNPH1, COPS6, RPS21, ITGAV, GARS1, DHX36, NUMA1, CDIPT, MRPL39, THOC3, PSMD6, CFAP20, KAT8, RPS8, SASS6, RRM1, GRWD1, YARS2, MED21, GTF3C3, STX4, ARHGEF25, CCRL2, NAA15,
CENATAC, SUPV3L1, PPIH, SENP6, RPS29, MRPL53, GATA3, ELP2, INTS13, PPRC1, IST1, NELFCD, SNAPC5, TAF5, ATP1A1, TMA7, MRPL42, MRPL47, ZNG1E, MCM2, DNAJA3, CINP, DDX52, ALG11, AHCY,
SNRNP40, CDC25A, RFK, VPS13D, UTP20, MRPS6, CFAP298, HYPK, CSTF1, MED31, CDK2, SEC62, NSMCE1, SEC61B, ATP6V1G1, DHODH, SOHLH2, HSP90B1, DHX38, HUS1, DNLZ, ACTR1A, INTS15, H3-3B, AIRIM,
ARFRP1, ZNF143, PSMA4, NDUFAF3, TOP1MT, RPS7, HID1, LSM4, CHERP, COMMD3, VPS33A, DDX6, RPLP1, RPAP2, ARGLU1, TIMM29, SPCS3, UTP3, RBM17, EBNA1BP2, CDK9, STT3A, PGRMC2, GSPT1, MAT2A,
MCM3AP, NDUFAB1, JUN, TMX2, ZMAT5, GTF3C5, OGDH, EMC1, EXOSC4, TUBA1C, TKT, MED9, AARS1, EXOC8, MRPL21, SNRNP70, ATF4, DDX56, SMARCD1, EXOSC5, TMED2, DDX5, RPL17, ATP5F1A, INTS3,
INO80E, ATP6V0B, RBM14-RBM4, DYNC1LI2, ACTG1, ZCCHC9, ABCE1, SART1, CUL2, RPL27A, LAMTOR3, GPR61, DONSON, EIF4A3, DOCK7, TAMM41, PSMC2, MCM4, HDAC3, RPS25, GNAT1, COPS4, PNKP, EP400, DPH3,
GGT1, DTL, PPIL4, SNIP1, ZNF771, HAUS4, CDAN1, RPS23, EXOSC7, INTS2, ZMYND10, CKAP5, MED6, FTSJ3, FEN1, TBCA, XRCC2, WASHC2C, DBF4, WDR77, TRAPPC11, TTC27, TAMALIN, WDR73, SEC61G,
DDX39B, SUPT16H, DIRAS3, MESD, NFRKB, EXOSC1, UFM1, SRP14, ATP5ME, SIN3A, EIF4A1, LRRC2, EIF5A, KDM8, UROD, PRC1, ZSWIM8, STN1, SH2B1, EED, RANBP1, COPS2, OIP5, DIS3, SOD2,
CABIN1, DGCR8, NCKAP1, LETM1, ANAPC10, TPT1, BANF1, DAP3, CUL1, YBX1, AVIL, ANKLE2, SRP19, SMARCB1, MED17, ELL, YJU2B, POLR2J, DHX35, WARS2, ILK, UTP15, MEPCE, NUTM2A, POLD1,
SSB, SRSF6, CDK11A, POLR2A, EEF1B2, RRP15, TPR, NARS1, USB1, INKA2, PCBP1, MDC1, RMI1, ZBTB17, SFSWAP, ETF1, H4C15, ALG1, PTTG1, DDX24, BUB1B, ATP23, ADPRS, POLRMT, POLR2J3,
SLC25A26, TRIAP1, TSFM, TIPIN, ZNHIT2, SDHC, NDUFB10, UTP4, RAB1B, MIOS, THAP1, UBA2, SNAPC3, POLR2F, RPL37, PHF13, MTRNR2L1, GFPT1, RPL18A, DYNC1I2, RPL10A, DDX55, TUBGCP5, VCL, KANSL3,
COG1, DNAJC17, PHF12, PKM, COG2, USP7, EWSR1, PTK2, MED20, MARS1, CTCF, PIGS, EIF3H, MOCS3, UNC50, DNAAF10, HEMK2, NCAPH, RPS12, TNPO3, WDR18, PPAT, TRIM37, WDR24, HMGCS1,
GPATCH4, SPOP, PPP1R2, SLC25A28, NUDT16L1, ACTR10, STRAP, MRPS28, TLE4, ARID5B, CNOT3, NUP62, RBM42, CORO1A, CRNKL1, POLE, RIF1, CSNK2B, NHLRC2, SP1, GPS1, MRPS23, BCAR3, NCBP3, PGD,
VHL, FH, PPP4R2, PPP2R1A, TARS2, WDR7, MRPL10, TAF12, RPLP2, RPS14, GEMIN2, SEPHS2, RRP1, SPNS1, H2AC12, PRPF31, TAF1C, DDB1, VPS54, MRPL44, NUP107, POMP, CCNH, INTS10, RNGTT,
CPSF1, CENPN, PSMA1, EIF2B3, NUP58, STIP1, ZPR1, HEMK1, FURIN, THOC5, ARHGEF28, PPIL1, BCL2L1, NPY4R, SPTSSA, EIF3G, MTHFD1, RPAIN, FLCN, CENPC, HASPIN, PSMC6, NCAPG2, GART, BCLAF1,
ROMO1, MRPL38, AURKB, SYVN1, BMS1, CDC73, COQ4, ALG10B, TXN, DRC8, STIL, NMNAT1, NOC2L, PCDHA1, SF3A1, HOXD13, CCT3, UBB, GNS, TSEN2, SMG7, LAMTOR5, CARS2, TRAPPC4, YPEL3,
PAPOLA, UBE2S, DDX46, SYS1, TFAM, ELAVL1, JMJD6, DET1, COG3, PPWD1, KAT7, DYNLRB1, COQ2, RABGGTA, NOP9, CCR3, ABCF1, AUP1, QARS1, COA5, KRR1, SAP18, CMTR2, THOC7, TRIM6-TRIM34,
PUM1, MRPL40, RPS15, VEZT, RBM18, NUP43, UBE2D3, TRNT1, NDC1, ANAPC15, GABPA, IPO7, CIP2A, STRIP1, B3GAT3, PMVK, GBF1, VPS51, ATP5MF-PTCD1, PMF1, RPN2, RCL1, ATP13A2, CELSR3, ISCA2,
HOXC8, GMPS, TICAM2, DCTN3, SGMS1, QRICH1, ATP6V1A, TLN1, KCNS2, WEE1, NOL12, GRB2, SMG6, P2RX7, USP4, BANP, EEFSEC, HNRNPM, PRSS21, SCYL1, TADA3, DNAJC8, EIF5B, POLR2B, GRAP,
HECTD1, PNO1, YAP1, ATP5F1B, CD19, NPM1, CDK1, RPE, HYAL3, COX6C, ZNF827, COX4I1, CCSER1, PTPA, GTF2B, TOE1, DCPS, SARS2, DENR, VPS29, THAP7, TSPAN31, PLA2G1B, PLXNB1, SMPD3,
SCO2, PPP6C, TCOF1, GNA14, COX15, DHPS, LITAF, SNF8, CACNA2D2, THAP12, EXOSC9, CDC5L, PCSK7, LIPT1, FBXO5, IK, SNRPD2, HEATR3, CWF19L2, TSR3, ELOF1, TMEM258, SREBF1, NUP155, DDOST,
NXF1, AP2M1, RPS9, CLCNKA, KLHDC8B, CENPA, RAB36, GET3, AKIRIN2, ASNS, SSRP1, GTF3A, VPS45, MCM3, CHPT1, RPL7L1, DCAF13, ESS2, ZNF830, IP6K2, RSRC2, HTRA2, LTO1, BTAF1, ANAPC11,
APRT, PRKAB1, DDI2, TRIO, USP37, ORC5, NR2F2, CMTR1, SLC25A3, POLR1D, ZNF84, H3C13, SMAD4, TRA2B, IPO5, YTHDF2, SUPT4H1, PSMC5, LINC03124, AK4, NAA38, EEF1G, LPO, GLRX3, HECTD3,
SF3B2, WRAP53, ALG6, KCNA10, MARCHF5, UQCRQ, CDC26, TEFM, SDHD, UBE2C, LRPPRC, TIMM10, NAF1, IMPDH2, DPH6, EMC3, MRPL23, AMIGO3, NRDE2, LAMTOR2, FAM229A, TTF2, TARDBP, SMN2, SLC39A10,
XPO1, NUP88, CHD8, SPRTN, SGF29, ATP1B3, ZNF665, SPTLC2, YEATS4, CIAO3, AFG2B, AGO1, PGP, JMJD1C, SYNPO2L, NSMCE2, ANKRD20A1, MRPL48, FOXD4L4, MED15, ASF1B, GINS2, C1orf52, TEKT2, TFRC,
EIF4G2, ATP13A1, PTAR1, DNAJB13, SRP72, BDP1, CUEDC1, DRC5, AAMP, FHL3, ZBTB39, SP2, RPAP3, ERCC4, KLF17, RRAGC, CDC123, LSM3, MRPS34, LIN54, DSN1, INO80B, GTF3C6, SF3B3, RPUSD4,
CYFIP1, RELA, MRTO4, TRNAU1AP, RPF1, PMEL, FBXO2, NDE1, LRRTM3, CARD14, FARS2, ACTR8, BRI3, PAM16, SLMAP, MRPS14, SAP30BP, TANGO6, SRPRA, LRP5, ICE1, BOLA2B, CRKL, ERBB3, TWNK,
COPB1, CDK2AP1, CCT5, UQCR10, DDX19A, ELOVL1, CCDC12, BAP1, FDPS, NUDT4, ALG14, FBP1, DRAP1, FSAF1, SRRM1, MRPL34, POLE4, MAP3K12, TAX1BP3, TAF11, CHD1, MST1, PARK7, ZNHIT6, GDAP2,
GET4, NETO2, COL7A1, GLMP, DNAJB12, SLC26A6, IL17RC, GEMIN6, MRPS25, MED28, SARNP, RTKN2, PSMB6, OGFR, CA5A, FOXM1, PCNX3, RBM22, FIP1L1, BTBD8, CERS2, GTF2E2, CLTC, CSE1L, RPS19BP1,
CCNL1, RNF26, CCDC86, KRTAP5-11, PIGB, CCDC51, HMGA1, NSL1, FOXC1, FDXR, LINC01619, MRPS12, PPIE, YJU2, RND1, KAT6A, RAB10, MRPS18A, MTREX, MRPL3, ARCN1, EXOSC3, NGDN, PHF5A, AKIRIN1,
BCKDK, TTI2, UBE2Q1, SYBU, MED7, RPS6, RASD1, HOXD10, SBK1, NUBP2, RIOK3, MIS12, EAPP, ITGA5, P4HTM, RPL17-C18orf32, DLD, KHDRBS1, APPL1, COX17, MRPL13, UBE2K, NAPA, PNPT1, HROB,
CPSF4, PRPH2, CPT1C, CWC25, ATR, GCN1, HNRNPF, MMS22L, TELO2, RAC1, USP19, SF3A2, SF3B6, CPSF6, MARK3, DKK1

Screen: Cell-essential genes in CAL-120
The 33 cell line GeCKOv2 dataset from PMID:27260156 was re-analysed using the CERES method in PMID:29083409 and this CERES dataset was loaded into ORCS. To identify gene hits at an FDR < 0.05, ORCS estimated FDRs for the CERES GeCKOv2 dataset using customized gold-standard positive and negative sets of genes. The custom positive set included genes essential in at least 90% of cell lines in both the CERES Avana dataset (PMID:29083409) and the 10 cell lines included in Bertomeu et al. (PMID:29038160). The custom negative set included genes essential in zero cell lines from one of the two datasets and in <=10% of the other dataset. Genes scoring among the top 1,500 in >10% and at least two cell lines in either of the following three studies were further filtered from the negative set: PMID:27260156, PMID:27760321, PMID:28162770.
Cells: CAL-120 (Breast Cancer Cell Line)
Setup: Timecourse, 21 Days
Phenotype: cell proliferation
